Organism: Homo sapiens
Source: Harmonizome dataset LINCS L1000 CMAP Signatures of Differentially Expressed Genes for Small Molecules
Set type: small molecule perturbation
Association: gene-small molecule associations by differential expression of gene following small molecule perturbation
Measurement: gene expression by L1000 assay

Increased expression (91):
SQSTM1 IDH1 H2AC6 NEAT1 MARCHF3 TXNIP TPP1 MVP GRN SCAND1 PLAU CHAC1 ATP6V0E1 CCNG2 RUNX1 IRS2 CCN2 WASHC4 H1-2 GSN INSIG1 CLCN3 ANKRD10 GSTM3 DUSP1
ZMAT3 VAMP1 TUBA1A NEU1 KLF4 PSPH RRAGD ZFYVE26 PNKP SDC2 DDIT3 TM7SF2 TNFRSF10B PROM1 PRSS23 FZD7 SFXN3 ZNF91 SERPINA1 HLA-B TXNRD1 PODXL ERBB2 HLA-G HLA-F
ASAP2 RSRP1 H2BC5 GULP1 VWA5A PHYH HMGCS1 GPRC5B LGMN PHGDH COL15A1 NOL3 FOXN3 HERPUD1 CALML5 FOXO4 BNIP3L GNB5 CAPG ERBB3 ASAH1 C14orf132 F13A1 MAP1LC3B SORBS3
GLRX TFF1 FKBP1B ASPH CTSA 1060P11.3 DEGS1 EEF1A2 TFF3 FAM50A TAX1BP3 HLA-C JUND TNFSF10 ARMCX1 ATP2A3

Decreased expression (70):
AADAC, APOH, ATP13A3, BOP1, BTG3, CCNA2, CD320, CD48, CDC42, CDC6, CDK1, CKS1B, CLC, CPA3, CSE1L, CTPS1, CXCL12, CYCS, DPH2, EREG, ESR1, FABP5, GINS2, GPRC5A, GREM1,
GTPBP4, HSPD1, IGF1, IL1RN, IPO5, KRT13, LDHA, MAL, MCM3, MRPL3, MYC, NAV3, NME1, NME4, NOLC1, ODC1, PDLIM1, PDSS1, PGK1, PID1, PLAC8, POLE2, POLR2I, PON2, PON3,
PSMG1, PXMP2, RFC2, RFC3, RPIA, RRM1, SERBP1, SLC35F2, SLC39A8, SLCO1B3, SNRPA1, SPON1, SPRR3, SRGN, STEAP1, TCP1, TFRC, TSPAN4, UBE2C, YME1L1

Gene list: BRD-K36740062_GSK-1070916_HT29_24_h_10_um
